# Comparative Hotairm1 Knockdown Caki-1 GSE136604 1

Organism: Homo sapiens
Source: Enrichr library RNAseq Automatic GEO Signatures Human
Set type: genes differentially expressed between conditions of a GEO RNA-seq study

Up-regulated or higher (250):
AC073333.1 ADAM12 ADAM19 AKAP8 AL135787.1 ALDH1A3 AMDHD2 AMIGO3 ANGPTL4 ANP32B ANTKMT ARFRP1 ARL4C ASPHD1 ATAD3A ATAD3B ATP6V1B2 ATP6V1D B3GALT6 BCKDHA BOD1 BOLA2B BOP1 BORCS7-ASMT C2CD2
CAPN2 CATSPER3 CCDC85B CCND1 CCNJ CD59 CDC25A CDC34 CDKN1C CH507-396I9.7 CHCHD3 CHD7 CISD3 CLEC4E CLIC1 COL4A1 COL7A1 CPM CTC-260F20.3 CTC-360G5.8 CYRIB DDAH1 DNAJB2 DNAJB9 DNER
DOHH DRAP1 DVL1 EEF1A1P13 EFHD2 EFNA5 EHD1 EIF5A2 EIF6 ERF ERLIN1 EXOSC4 FABP5 FAM174C FAM234B FBXL6 FBXO45 FGFBP1 FJX1 FSTL3 FXR1 G3BP2 GALNT2 GCSHP5 GDF15
GEM GIPC1 GPAT3 GXYLT1 HDAC1 HEBP1 HEXB HLA-F HMGA1 HMGA2 HSPB1 IFRD2 IL31RA IL32 IL6R INTS14 JDP2 JSRP1 KAZN KCNK3 KCP KHNYN KLF16 KLHDC4 LAGE3
LAX1 LMLN LSM11 LSM7 MAFF MAFG MARCHF3 MCRIP1 MELTF METTL21A MICB MPRIP MRPL12 MRPL45 MRPS24 MTFP1 MVD MZT2B NBL1 NCS1 NDUFA1 NDUFAF8 NDUFV2P1 NECAP2 NELFB
NPHP3-ACAD11 NPIPA8 NPM3 NT5E NUCKS1 NUDT1 OVCA2 PANK2 PELP1 PFDN2 PFN1 PHETA1 PIP4K2A PLEKHJ1 POLR3D PPIF PPP1R12C PPP2R1B PRRG2 PTRH1 PUDP PYCR2 QSOX2 RAB7A RABL6
RAD51 RASEF RCC1L RELT REXO4 RFC4 RHOB RNF168 ROMO1 RP1-34L19.1 RP11-1035H13.3 RP11-134F2.8 RP11-192H23.4 RP11-325O24.5 RP11-449H3.3 RP11-474G23.1 RP11-73M18.2 RPL9P8 RPS29 SAC3D1 SART3 SEC14L2 SEMA6B SEMA7A SERBP1P1
SETD7 SH2D5 SIK1 SLC16A3 SLC20A1 SLC2A3 SLC35D2 SLC3A2 SLC52A2 SLC66A2 SLC6A15 SLC7A5 SMIM11 SMIM12 SNX8 SOCS3 SPHK1 SRPRA SSNA1 ST13 STC2 STK32C STRA13 STX3 SYPL1
TADA2B TATDN2 TEDC1 TELO2 TIMM10 TIMM17B TINAGL1 TLNRD1 TMA7 TMEM160 TMEM81 TNC TNFRSF12A TOMM40 TOR1B TOR4A TPD52L2 TPM3 TPRG1L TPST2 TRABD TRAPPC14 TRMT61A TRNP1 TRPM8
TSC22D4 TSPAN14 TSR2 TTK TYMP UAP1L1 UBALD2 UBE2D1 UBE2J2 UBL5 UNC5B UPP1 VAT1 VKORC1L1 VPS26A VPS51 WDR4 YBX3 ZACN ZMYND19 ZNF316 ZNF367 ZNF503 ZNF664 ZNF703

Down-regulated or lower (250):
AASS ABCA10 AC004057.1 AC005281.1 ACAD11 ADAMTS3 ADAMTS6 ADD3 AIF1L ALDH1L2 ALDH3B1 ALPK2 AP000295.9 ARHGAP28 ARID5B ARNT ARPC5 ARSB ARSD ATG9B ATP9A B4GALT1 BCL2L2-PABPN1 BCOR BP-21264C1.1
BZW1P2 C1RL C21orf140 C4B CCDC146 CD24 CDC42BPA CDH1 CDH6 CDHR1 CFL1P5 CHAMP1 CHD6 CLDN12 CLIP3 COQ5 COX20 CP CPEB4 CPED1 CTD-3074O7.11 CTSO CXCL1 CXCL6 DAB2
DAPK1 DBNDD1 DCLK2 DHX32 DMAC2L DOCK2 DOP1A DPH1 DTWD2 DUXAP9 DYNC2H1 EFHC1 EGR1 EPHA4 EPHA5 FAM169A FAM86B3P FAT3 FBN1 FKBP5 FN1 FOSL2 FRAS1 FSBP GABRE
GLIPR1 GPAM GPC6 GPD2 GPRASP2 GPX3 GRB14 GSTA4 GSTM1 GTF2A1 H2BC21 HCAR1 HEATR5A HOXA13 HOXB9 HYPK ID1 ID2 IFNGR1 IFT70A IKZF2 IQSEC2 ITPRIPL1 JAG1 JUP
KCND1 KCNJ16 KCNT2 KLF12 KLHDC1 KRT34 L3MBTL1 LGR4 LINC00680 LIPA LPAR1 LRRC66 MAML2 MAPT MARCHF5 MBNL3 MCTP2 MR1 MROH2A MT-CO1 MT-ND4L MTND4P12 MTRNR2L6 NAMPTP1 NBPF10
NCOA1 NCOA7 NEB NFKBIZ NIPAL3 NPIPB11 NPIPB3 NPIPB9 NPY4R2 NRG1 OLFML2B OR12D2 OR2H1 OSTCP1 PBX1 PCDHA3 PCDHGB5 PDE11A PDE4B PDGFD PEG10 PGAP1 PHLDB2 PLAC8L1 PLEKHA2
PLEKHH2 PLGLB1 PLPP3 PRRG1 PSEN1 PTENP1 PTGS2 PTPRQ RASGEF1A RBMS2 RGPD2 RGS5 RNF182 RP11-108O10.8 RP11-159D12.5 RP11-166B2.1 RP11-274B21.2 RP11-384K6.6 RP11-507K12.1 RP11-529K1.3 RP11-548H18.2 RP11-572P18.1 RP11-819M15.2 RP11-835E18.4 RP11-949J7.8
RP4-539M6.19 RPL41P2 RSPO3 SAP130 SDC4 SERPINH1 SGK1 SLAMF8 SLC2A10 SLC30A5 SLC36A1 SLC7A11 SLFN5 SMAD9 SMG1P2 SPATA6L SPX STAM2 STARD4 STK36 STON1 SUFU SVEP1 SYT15 TANK
TBC1D32 TBC1D3K TBX18 TCIM THBS1 THSD7A TMEM106B TMEM130 TMEM138 TMEM35B TMEM47 TNFRSF11B TNFSF10 TNFSF14 TNS2 TOGARAM1 TRANK1 TRIM22 TRIM58 TRIM66 TRO TSEN15 TUBE1 TXLNA UBE2E3
UCP2 UFL1 ULK4P1 UNC13C UPK3BL1 USP45 UTS2 VAC14 VAV3 VCAN VXN ZBTB24 ZBTB44 ZFP90 ZFX ZIC4 ZNF117 ZNF137P ZNF248 ZNF449 ZNF674 ZNF704 ZNF74 ZPLD1 ZSCAN22

Study: GSE136604
